Organism: Homo sapiens
Source: Enrichr library RummaGEO DrugPerturbations 2025
Set type: genes differentially expressed after treatment with a drug or compound
Resource: https://rummageo.com/

Up-regulated or higher (13):
- AKR1C1 (aldo-keto reductase family 1 member C1)
- DCBLD2 (discoidin, CUB and LCCL domain containing 2)
- GAPDH (glyceraldehyde-3-phosphate dehydrogenase)
- CAV2 (caveolin 2)
- CAV1 (caveolin 1)
- UBC (ubiquitin C)
- EEF1A1 (eukaryotic translation elongation factor 1 alpha 1)
- TXNRD1 (thioredoxin reductase 1)
- ASPH (aspartate beta-hydroxylase)
- ANXA2 (annexin A2)
- YWHAZ (tyrosine 3-monooxygenase/tryptophan 5-monooxygenase activation protein zeta)
- ACTG1 (actin gamma 1)
- FLNB (filamin B)

Set: GSE176151 0 V 1 SORAFENIB HUMAN
Study: GSE176151
